Organism: Homo sapiens
Source: Enrichr library LINCS L1000 Chem Pert
Set type: genes differentially expressed after treatment with a drug or compound
Resource: https://clue.io/

Up-regulated or higher (24):
- ITGA2B (integrin subunit alpha 2b)
- RADX (RPA1 related single stranded DNA binding protein, X-linked)
- BICD2 (BICD cargo adaptor 2)
- IL12A (interleukin 12A)
- ATP1B1 (ATPase Na+/K+ transporting subunit beta 1)
- CAD (carbamoyl-phosphate synthetase 2, aspartate transcarbamylase, and dihydroorotase)
- ALDOA (aldolase, fructose-bisphosphate A)
- DICER1 (dicer 1, ribonuclease III)
- CLEC1B (C-type lectin domain family 1 member B)
- IFNGR1 (interferon gamma receptor 1)
- NPAS2 (neuronal PAS domain protein 2)
- ACAA2 (acetyl-CoA acyltransferase 2)
- SMC3 (structural maintenance of chromosomes 3)
- HSPG2 (heparan sulfate proteoglycan 2)
- CYLD (CYLD lysine 63 deubiquitinase)
- KDM4A (lysine demethylase 4A)
- OR10J1 (olfactory receptor family 10 subfamily J member 1)
- HUNK (hormonally up-regulated Neu-associated kinase)
- DLEC1 (DLEC1 cilia and flagella associated protein)
- NOX1 (NADPH oxidase 1)
- ALDH9A1 (aldehyde dehydrogenase 9 family member A1)
- KNL1 (kinetochore scaffold 1)
- COPZ1 (coat protein complex I subunit zeta 1)
- TAF6 (TATA-box binding protein associated factor 6)

Down-regulated or lower (14):
ARRB2, BABAM2, BBX, BCAT1, CALCOCO1, CASKIN2, CDK1, CRB1, CYP1A1, ERAP1, GPR31, HCG4, HSD17B12, SEC61A2

Gene list: CPC007 VCAP 6H-BRD-K92419424-10.0
